Organism: Mus musculus
Source: Enrichr library RNAseq Automatic GEO Signatures Mouse
Set type: genes differentially expressed between conditions of a GEO RNA-seq study

Up-regulated or higher (250):
Adamtsl5 Adnp Adora1 Adprs AI837181 AI854703 Akirin2 Alkbh2 Alkbh4 Ampd1 Angptl8 Ank Ankrd13b Arhgap22 Arl4d Arvcf Asb6 Atf5 Atg101 Atg14 Atg9b Atp13a4 Bahcc1 Bcor Bex3
Borcs6 C77370 Ca6 Ca7 Cbx4 Ccdc137 Ccdc166 Ccdc85c Cdkn2aip Cebpa Celsr2 Chd5 Chpf Ciart Cldn2 Clmb Cmtm4 Cpne1 Crebzf Cry1 Cry2 Cstf1 Cyp4f17 Dact2 Dapk3
Dcaf5 Ddit4 Ddit4l Dedd2 Dennd4a Dtx1 Dusp9 Dvl2 Efna3 Enc1 Entpd2 Nbl1 Ern1 Espn Erf Fbxl16 Fbxw9 Fgfr3-ps Fgfrl1 Flvcr2 Foxa2 Foxa3 Foxo3 Gadd45b Galm
Gch1 Gdf15 Gfer Gm10644 Gm13303 Gm18609 Gm18782 Gm20708 Gm26965 Gorasp1 Gpd1 Grpel2 Gtse1 H1f0 H2-K2 H2-T11-ps H2aj Hdac11 Hdx Hgh1 Hspb8 Icam1 Irf2bp1 Irf6 Jag2
Kat8 Kcng4 Kcnj14 Kctd7 Klf10 Klhl22 Klhl25 Klhl26 Klhl42 Klrg2 L3hypdh Limk2 Lonrf3 Lpar2 Lsm11 Fez1 Lzts2 Map1lc3a Map1s Mcat Mcrip1 Mcrip2 Med12l Mex3a Mrm3
Mrpl38 Nags Nfkbil1 Nop53 Nrg1 Ntmt1 Ogdhl Ormdl3 Osbp2 Oser1 Osgin1 P2rx3 Pcdhga8 Pde5a Pde6g Per1 Pex14 Pheta1 Phf13 Phlda3 Phldb3 Pierce1 Plcxd2 Pllp Pmm1
Ppargc1a Ppm1l Ppp1r15a Ppp1r3c Prmt2ip Prom1 Prox1 Prr7 Prss36 Psrc1 Ptges Ptp4a3 Ptpn14 Ptprs Ptpru Pus7 Rab34 Rbm38 Rd3 Repin1 Rhod Rhox4b Ripk4 Rita1 Rnf39
Snurf RP23-179K7.3 Rpl12 Rps13-ps1 Rps7-ps3 Rragd Saysd1 Sbk1 Scnn1a Sephs2 Serac1 Serinc2 Setd7 Sirt3 Slc15a4 Slc25a25 Slc25a42 Slc25a44 Slc30a10 Slc5a3 Slc7a11 Slx9 Smim1 Sox12 Sox4
Spring1 Sqstm1 Sult4a1 Suox Syce2 Syt14 Tab1 Tbc1d16 Tcf24 Tchh Tef Thap3 Thap4 Tle3 Tnnc1 Tom1l2 Tox Tprn Traf4 Trappc5 Trim32 Trim46 Trim47 Tut1 Txnip
Txnl4a Tysnd1 Ube2g2 Ubox5 Uck1 Unc119b Uqcr10 Vash2 Vps37b Zbtb17 Zbtb40 Zfand2a Zfas1 Zfp219 Zfp296 Zfp334 Zfp346 Zfp444 Zfp462 Zfp553 Zfp593 Zfp622 Zfp688 Zfp768 Zfp9

Down-regulated or lower (250):
Fcgr1, Ugt3a2, Mug2, Cyp2c29, Laptm5, Mertk, C3, Cd84, Ifit3, Actn1, Serpina10, Ly9, Afm, Pon1, Rsad2, Spats2l, Tgtp2, Phf11b, Ly6e, Pirb, Ifi208, Slc7a8, Ctss, Ifi206, C9,
Clec4a3, Glrx, Fgg, Tlr13, Adgre1, Tgtp1, Fga, Lgals9, Ugt1a5, Ms4a7, Parp9, Vtn, Ear2, Cyp2c68, Serpina3k, Gpr85, Epsti1, Ifi205, Tlr1, Slc11a1, AI607873, Ifi213, Ms4a6c, Slfn10, Plekha2,
Igsf6, Cmpk2, Irf5, Ube2l6, Pigr, Plg, Dusp1, Serpina1b, Siglec1, Uba7, Ca3, Serpinc1, Serpinb9, RP23-145I16.3, Parp12, Prg4, Irf7, Serpina3m, C3ar1, Sdc3, Lilrb4b, Gbp7, Cd72, Ang, H2-Q10,
Ms4a6b, Ms4a14, Cd163, Fgb, Hck, Entpd1, Ifi203, Atp6v0d2, Il18bp, Lair1, Ces1g, Itih2, Arpc5, Ugt2b36, Mx1, Lpl, Rgn, Itih1, Lgals3bp, Dmpk, Ifi44, Ms4a4c, Dhx58, Cps1, Cyp2d26,
Mndal, Gckr, Siglece, Acp5, Itih4, Gjb1, Ifi209, C4bp, Ces1d, Ces1c, Gbp3, Oasl2, Fetub, Xdh, Csf1r, Tor1aip1, Gstm1, Cyp2c50, Gbp2, Tmem106a, Ccl5, Gnmt, Cyp2a12, Evi2a, Clec12a,
Slfn2, Gm14219, Lyve1, Slfn8, Folr2, Ces2a, Ms4a4a, Mmp13, Apoe, Iqgap2, Ugt1a1, Cd53, Sult1a1, Slc28a2, Rigi, Ly6a, Mpeg1, Erap1, Ahsg, Cxcl10, Orm1, Gvin1, Cyp2d10, Gbp9, Akr1c6,
Aadac, Hpd, Serpina1c, C1qa, Ivl, Cfhr4, Rnf213, Apcs, C1qc, Hc, Isg20, Fyb1, Cyp3a11, Mug1, Cd74, Cyp2c70, Ms4a6d, Cfb, Tgfbi, Oas1a, Ambp, Mup9, Fcer1g, Ces1f, Cfi,
Kng1, Itm2b, S1pr1, Cyp2j5, Filip1l, Il1a, Ttr, Gvin2, C8a, Ctsh, Ccr5, Oas1g, Isg15, Iigp1, Mafb, Gpr35, Marco, Clec4a2, Phf11d, Clec4a1, Cyp2f2, Cfh, Pltp, C2, Rmdn2,
Irgm1, Ifit1, Oas3, Angptl3, Apoa1, Cd5l, Serpina6, Samd9l, Ehd4, Grn, Ifit2, Itih3, Cyth4, Ifi204, Cyp1a2, Cyp3a25, Stat1, Trafd1, Npy, Ifit3b, Bhmt, Apof, Otc, Nckap1l, Ifi211,
Uox, Sult1e1, Serpine1, Tlr8, Aif1, Pzp2, Trim30a, Apoh, Selenop, Sp100, Itgb6, Lpxn, Fabp1, Ctsc, Fcgr4, Alb, Hrg, Uroc1, Serpina1d, Evl, Abcg1, Msr1, Mmp12, Zbp1, Akap12

Set: Chemically Cd24 Hepatocyte-Derived Revert GSE125095 1
Study: GSE125095
